# Cell-essential genes from a targeted transcription factor screen in K-562

Organism: Homo sapiens
Source: BioGRID ORCS
Library: CRISPRn Targeted Transcription Factor Domain Library (Vakoc, 2018) (CRISPRn, knockout, Cas9)
Format: Pool, negative selection
Genes scored: 1427
Analysis: Log2 Fold Change (L2FC)
Hit criterion: Score.1 (CRISPR Score (CS)) < -1.5
Study: Tarumoto Y (2018), PMID 29526696

this is not a genome-wide screen; the authors screened a targeted transcription factor domain library in AML versus non-AML cells

Hits (69):
- MYC (MYC proto-oncogene, bHLH transcription factor): CRISPR Score (CS) -7.62
- THAP1 (THAP domain containing 1): CRISPR Score (CS) -6.88
- NFYA (nuclear transcription factor Y subunit alpha): CRISPR Score (CS) -5.96
- YY1 (YY1 transcription factor): CRISPR Score (CS) -5.89
- CDC5L (cell division cycle 5 like): CRISPR Score (CS) -5.88
- TTF1 (transcription termination factor 1): CRISPR Score (CS) -5.53
- ZFP91 (ZFP91 zinc finger protein, atypical E3 ubiquitin ligase): CRISPR Score (CS) -5.49
- ZPR1 (ZPR1 zinc finger): CRISPR Score (CS) -5.33
- GABPA (GA binding protein transcription factor subunit alpha): CRISPR Score (CS) -5.33
- CEBPZ (CCAAT enhancer binding protein zeta): CRISPR Score (CS) -5.28
- ATF4 (activating transcription factor 4): CRISPR Score (CS) -5.24
- TERF2 (telomeric repeat binding factor 2): CRISPR Score (CS) -5.17
- TBX1 (T-box transcription factor 1): CRISPR Score (CS) -4.99
- UBTF (upstream binding transcription factor): CRISPR Score (CS) -4.96
- SNAPC4 (small nuclear RNA activating complex polypeptide 4): CRISPR Score (CS) -4.83
- MYB (MYB proto-oncogene, transcription factor): CRISPR Score (CS) -4.83
- GATA1 (GATA binding protein 1): CRISPR Score (CS) -4.68
- ZNF143 (zinc finger protein 143): CRISPR Score (CS) -4.45
- HINFP (histone H4 transcription factor): CRISPR Score (CS) -4.44
- MAX (MYC associated transcriptional regulator X): CRISPR Score (CS) -4.26
- ZBTB11 (zinc finger and BTB domain containing 11): CRISPR Score (CS) -4.09
- THAP11 (THAP domain containing 11): CRISPR Score (CS) -4.03
- NFYC (nuclear transcription factor Y subunit gamma): CRISPR Score (CS) -4.02
- STAT5B (signal transducer and activator of transcription 5B): CRISPR Score (CS) -3.82
- THAP12 (THAP domain containing 12): CRISPR Score (CS) -3.76
- ZBTB17 (zinc finger and BTB domain containing 17): CRISPR Score (CS) -3.74
- GTF3A (general transcription factor IIIA): CRISPR Score (CS) -3.63
- SP1 (Sp1 transcription factor): CRISPR Score (CS) -3.6
- HIC2 (HIC ZBTB transcriptional repressor 2): CRISPR Score (CS) -3.55
- ZNF207 (zinc finger protein 207): CRISPR Score (CS) -3.49
- SMARCE1 (SWI/SNF related BAF chromatin remodeling complex subunit E1): CRISPR Score (CS) -3.48
- ZNF335 (zinc finger protein 335): CRISPR Score (CS) -3.46
- KLF16 (KLF transcription factor 16): CRISPR Score (CS) -3.33
- ZNF407 (zinc finger protein 407): CRISPR Score (CS) -3.23
- GSC2 (goosecoid homeobox 2): CRISPR Score (CS) -3.23
- CTCF (CCCTC-binding factor): CRISPR Score (CS) -3.2
- NRF1 (nuclear respiratory factor 1): CRISPR Score (CS) -3.18
- THAP7 (THAP domain containing 7): CRISPR Score (CS) -3.03
- TFAM (transcription factor A, mitochondrial): CRISPR Score (CS) -2.67
- HMGB1 (high mobility group box 1): CRISPR Score (CS) -2.57
- LYL1 (LYL1 basic helix-loop-helix family member): CRISPR Score (CS) -2.44
- FOXD4L5 (forkhead box D4 like 5): CRISPR Score (CS) -2.43
- KLF1 (KLF transcription factor 1): CRISPR Score (CS) -2.33
- NFE2 (nuclear factor, erythroid 2): CRISPR Score (CS) -2.28
- ZZZ3 (zinc finger ZZ-type containing 3): CRISPR Score (CS) -2.22
- POU1F1 (POU class 1 homeobox 1): CRISPR Score (CS) -2.16
- NFE2L1 (NFE2 like bZIP transcription factor 1): CRISPR Score (CS) -2.11
- ZNF74 (zinc finger protein 74): CRISPR Score (CS) -2
- FOXD4L6 (forkhead box D4 like 6): CRISPR Score (CS) -1.98
- YBX1 (Y-box binding protein 1): CRISPR Score (CS) -1.95
- RUNX1 (RUNX family transcription factor 1): CRISPR Score (CS) -1.94
- SP3 (Sp3 transcription factor): CRISPR Score (CS) -1.89
- CREB3L3 (cAMP responsive element binding protein 3 like 3): CRISPR Score (CS) -1.81
- ZNF706 (zinc finger protein 706): CRISPR Score (CS) -1.79
- SIX5 (SIX homeobox 5): CRISPR Score (CS) -1.78
- FOXD4L1 (forkhead box D4 like 1): CRISPR Score (CS) -1.77
- PBX2 (PBX homeobox 2): CRISPR Score (CS) -1.76
- MBD3 (methyl-CpG binding domain protein 3): CRISPR Score (CS) -1.69
- ELF2 (E74 like ETS transcription factor 2): CRISPR Score (CS) -1.68
- POU2F1 (POU class 2 homeobox 1): CRISPR Score (CS) -1.67
- MAFG (MAF bZIP transcription factor G): CRISPR Score (CS) -1.66
- HOXC10 (homeobox C10): CRISPR Score (CS) -1.65
- SSRP1 (structure specific recognition protein 1): CRISPR Score (CS) -1.64
- HSF1 (heat shock transcription factor 1): CRISPR Score (CS) -1.64
- ZNF236 (zinc finger protein 236): CRISPR Score (CS) -1.62
- NFYB (nuclear transcription factor Y subunit beta): CRISPR Score (CS) -1.6
- DNAJC2 (DnaJ heat shock protein family (Hsp40) member C2): CRISPR Score (CS) -1.57
- SREBF1 (sterol regulatory element binding transcription factor 1): CRISPR Score (CS) -1.53
- MTA2 (metastasis associated 1 family member 2): CRISPR Score (CS) -1.53

Cells: K-562 (Chronic Myeloid Leukemia Cell Line)
Setup: Timecourse, 12 Doublings
Phenotype: cell proliferation
